Gene list: indometacin-503
Species: Homo sapiens
Database: Harmonizome dataset CMAP Signatures of Differentially Expressed Genes for Small Molecules
Set type: small molecule perturbation
Association: gene-small molecule associations by differential expression of gene following small molecule perturbation
Measurement: gene expression by microarray

Increased expression (99):
ADAMTS13, ALOX5AP, AR, ASCL1, ATPAF2, BAD, BATF3, BICRA, BRCC3, CASP10, CASR, CBFA2T2, CBY1, CCN1, CDIPT, CHAC1, CHD3, CLEC1B, CREB3L1, CROT, CUX1, DCHS1, DCP1A, DUS2, DXO,
EGFL7, ELF2, EPS8L1, ERG28, FHL3, GCHFR, GPR4, GPRC5B, GSTZ1, HERPUD1, HMX1, HOXB5, HPSE, HSPA6, ID2, IL11, IL13, IL1RN, ING4, ISYNA1, KHNYN, KHSRP, KIF16B, KIF2A, KIFC1,
KLK8, LDLR, LDLRAP1, LRP12, LTB4R, LY6G6C, MAST4, MBOAT7, MVB12B, NADK, NCOR2, NMNAT2, NOD1, NOS1, NR2F2, PDE4DIP, PLEKHF1, PLK3, PPP1R7, PRDX2, PRY, PSG7, PTN, PTPN14, PTPN7,
RAP1GAP, RGS4, RPS2, RRP1, SBNO2, SEPHS1, SH2D2A, SIGLEC7, SLC35E1, SLC43A1, SPAM1, STAT5A, STK25, SYNDIG1, TICAM1, TMEM97, TNKS, TTC3, UBOX5, YBX2, YIPF2, YY1AP1, ZER1, ZNF287

Decreased expression (100):
SURF2, TAS2R14, MT1H, JAM2, TOE1, POMT2, MST1R, MICAL1, HEY2, SH2B2, CNOT6, DFFB, MAGOHB, NPFFR1, RAB8B, SLC38A3, ZPBP, ADM2, MCHR1, WT1-AS, SLPI, KIR2DL5A, CREB5, CCZ1B, SSBP3,
SYNGR2, TMEM59L, TRAPPC14, CORT, C2CD5, RRAS, DGCR11, HHLA1, DRP2, TSHZ2, XRCC1, B3GAT1, DOC2B, DAGLA, CCL19, KIR2DS1, TCN2, TNFSF4, CHRNB1, IGFALS, GUSBP3, SYT17, LRRC61, OGDH, ELAVL4,
FRAS1, INTS12, UQCC1, CFAP20, CEND1, SHPK, CEP131, BHMT, HPGDS, PAX1, PRDM14, ZNRD2, NDOR1, KRT1, C4BPA, GPATCH1, DCBLD2, DYRK3, MAPKBP1, PRRG3, SLC2A4RG, PCDHB6, KRT9, SPDL1, INHBC,
FXYD6, SLC66A3, ALPK1, LHX6, SPP2, SPMAP2, TUT7, SUSD6, CA5BP1, TNR, DCLRE1A, SLBP, RBM41, MISP, PWP2, ELAPOR1, ACKR5, SPTBN5, PYGM, RAB3D, MTERF4, SYTL2, GLI3, ALKBH4, KIF5A
